Organism: Homo sapiens
Source: Harmonizome dataset Tahoe Therapeutics Tahoe 100M Perturbation Atlas
Set type: drug perturbation
Association: gene-drug perturbation associations by differential expression of gene following drug perturbation
Measurement: gene expression by RNA-seq

Increased expression (100):
- HSP90AB1 (heat shock protein 90 alpha family class B member 1)
- TRIO (trio Rho guanine nucleotide exchange factor)
- HDAC9 (histone deacetylase 9)
- LDHA (lactate dehydrogenase A)
- HSP90AA1 (heat shock protein 90 alpha family class A member 1)
- HIVEP2 (HIVEP zinc finger 2)
- VIM (vimentin)
- NPM1 (nucleophosmin 1)
- NAP1L1 (nucleosome assembly protein 1 like 1)
- NEDD4L (NEDD4 like E3 ubiquitin protein ligase)
- MYOF (myoferlin)
- B2M (beta-2-microglobulin)
- RPL23 (ribosomal protein L23)
- TNFAIP3 (TNF alpha induced protein 3)
- NAV2 (neuron navigator 2)
- GBE1 (1,4-alpha-glucan branching enzyme 1)
- MORF4L2 (mortality factor 4 like 2)
- FNIP1 (folliculin interacting protein 1)
- EEF2 (eukaryotic translation elongation factor 2)
- ANKRD1 (ankyrin repeat domain 1)
- ZSWIM6 (zinc finger SWIM-type containing 6)
- RPS12 (ribosomal protein S12)
- SFTPA2 (surfactant protein A2)
- SQSTM1 (sequestosome 1)
- RHOBTB3 (Rho related BTB domain containing 3)
- ETS1 (ETS proto-oncogene 1, transcription factor)
- RND3 (Rho family GTPase 3)
- RPS8 (ribosomal protein S8)
- RPS3 (ribosomal protein S3)
- HLA-A (major histocompatibility complex, class I, A)
- PLOD2 (procollagen-lysine,2-oxoglutarate 5-dioxygenase 2)
- ENO1 (enolase 1)
- VCAN (versican)
- SOD2 (superoxide dismutase 2)
- ANXA2 (annexin A2)
- SOX9 (SRY-box transcription factor 9)
- ALCAM (activated leukocyte cell adhesion molecule)
- GOLGB1 (golgin B1)
- INTS6 (integrator complex subunit 6)
- USP9X (ubiquitin specific peptidase 9 X-linked)
- RPLP0 (ribosomal protein lateral stalk subunit P0)
- RPL12 (ribosomal protein L12)
- HSPD1 (heat shock protein family D (Hsp60) member 1)
- EIF4G2 (eukaryotic translation initiation factor 4 gamma 2)
- EIF1 (eukaryotic translation initiation factor 1)
- PLIN2 (perilipin 2)
- SP100 (SP100 nuclear body protein)
- SPTBN1 (spectrin beta, non-erythrocytic 1)
- RAB7A (RAB7A, member RAS oncogene family)
- RPL26 (ribosomal protein L26)
- ABL2 (ABL proto-oncogene 2, non-receptor tyrosine kinase)
- RPL37A (ribosomal protein L37a)
- LAMP2 (lysosome associated membrane protein 2)
- MBNL1 (muscleblind like splicing regulator 1)
- RFX3 (regulatory factor X3)
- APLP2 (amyloid beta precursor like protein 2)
- CREB5 (cAMP responsive element binding protein 5)
- IPO7 (importin 7)
- ZNF292 (zinc finger protein 292)
- AHR (aryl hydrocarbon receptor)
- KYNU (kynureninase)
- RACK1 (receptor for activated C kinase 1)
- CDH13 (cadherin 13)
- MYH9 (myosin heavy chain 9)
- BRD2 (bromodomain containing 2)
- HLA-E (major histocompatibility complex, class I, E)
- HUWE1 (HECT, UBA and WWE domain containing E3 ubiquitin protein ligase 1)
- SERINC1 (serine incorporator 1)
- ASPH (aspartate beta-hydroxylase)
- TMSB4X (thymosin beta 4 X-linked)
- OSBPL8 (oxysterol binding protein like 8)
- ZBTB38 (zinc finger and BTB domain containing 38)
- BACE2 (beta-secretase 2)
- JMJD1C (jumonji domain containing 1C)
- TLE4 (TLE family member 4, transcriptional corepressor)
- DCBLD2 (discoidin, CUB and LCCL domain containing 2)
- EPB41L2 (erythrocyte membrane protein band 4.1 like 2)
- PHF3 (PHD finger protein 3)
- PRRC2C (proline rich coiled-coil 2C)
- PPP1R15A (protein phosphatase 1 regulatory subunit 15A)
- RPS6KA3 (ribosomal protein S6 kinase A3)
- CD44 (CD44 molecule (IN blood group))
- BASP1 (brain abundant membrane attached signal protein 1)
- KCNMA1 (potassium calcium-activated channel subfamily M alpha 1)
- BIRC3 (baculoviral IAP repeat containing 3)
- MAP1B (microtubule associated protein 1B)
- CREBRF (CREB3 regulatory factor)
- RPS17 (ribosomal protein S17)
- CRIM1 (cysteine rich transmembrane BMP regulator 1)
- ARIH1 (ariadne RBR E3 ubiquitin protein ligase 1)
- IER3 (immediate early response 3)
- GADD45B (growth arrest and DNA damage inducible beta)
- MAGI2 (membrane associated guanylate kinase, WW and PDZ domain containing 2)
- PGM3 (phosphoglucomutase 3)
- FMNL2 (formin like 2)
- MBNL2 (muscleblind like splicing regulator 2)
- LAMC1 (laminin subunit gamma 1)
- SYNJ2 (synaptojanin 2)
- ABTB2 (ankyrin repeat and BTB domain containing 2)
- PRKDC (protein kinase, DNA-activated, catalytic subunit)

Decreased expression (100):
- SPARC (secreted protein acidic and cysteine rich)
- NAMPT (nicotinamide phosphoribosyltransferase)
- FRMD4A (FERM domain containing 4A)
- ZMYND8 (zinc finger MYND-type containing 8)
- GAPDH (glyceraldehyde-3-phosphate dehydrogenase)
- GLIS3 (GLIS family zinc finger 3)
- TMSB10 (thymosin beta 10)
- IGFBP3 (insulin like growth factor binding protein 3)
- SCD (stearoyl-CoA desaturase)
- HLA-B (major histocompatibility complex, class I, B)
- UGCG (UDP-glucose ceramide glucosyltransferase)
- RTN4 (reticulon 4)
- C3 (complement C3)
- COL1A1 (collagen type I alpha 1 chain)
- TANC2 (tetratricopeptide repeat, ankyrin repeat and coiled-coil containing 2)
- AGAP1 (ArfGAP with GTPase domain, ankyrin repeat and PH domain 1)
- NDRG1 (N-myc downstream regulated 1)
- PAPPA (pappalysin 1)
- CCNL1 (cyclin L1)
- ABCA1 (ATP binding cassette subfamily A member 1)
- P4HB (prolyl 4-hydroxylase subunit beta)
- PTMA (prothymosin alpha)
- FN1 (fibronectin 1)
- P4HA2 (prolyl 4-hydroxylase subunit alpha 2)
- TPM4 (tropomyosin 4)
- FTH1 (ferritin heavy chain 1)
- PHLDB2 (pleckstrin homology like domain family B member 2)
- EGR1 (early growth response 1)
- VMP1 (vacuole membrane protein 1)
- PTPN12 (protein tyrosine phosphatase non-receptor type 12)
- WSB1 (WD repeat and SOCS box containing 1)
- ITGB1 (integrin subunit beta 1)
- IMMP2L (inner mitochondrial membrane peptidase subunit 2)
- MAP4 (microtubule associated protein 4)
- TXNIP (thioredoxin interacting protein)
- CLMP (CXADR like cell adhesion molecule)
- POLR2A (RNA polymerase II subunit A)
- ARF4 (ARF GTPase 4)
- CDCP1 (CUB domain containing protein 1)
- ADAM12 (ADAM metallopeptidase domain 12)
- TMEM41B (transmembrane protein 41B)
- COL1A2 (collagen type I alpha 2 chain)
- RAI14 (retinoic acid induced 14)
- NABP1 (nucleic acid binding protein 1)
- S100A9 (S100 calcium binding protein A9)
- CTSD (cathepsin D)
- PDE10A (phosphodiesterase 10A)
- KDM5B (lysine demethylase 5B)
- DUSP5 (dual specificity phosphatase 5)
- ACTG1 (actin gamma 1)
- SEPTIN9 (septin 9)
- NCOR2 (nuclear receptor corepressor 2)
- GGNBP2 (gametogenetin binding protein 2)
- PRR16 (proline rich 16)
- PNISR (PNN interacting serine and arginine rich protein)
- FNDC3B (fibronectin type III domain containing 3B)
- SLC22A4 (solute carrier family 22 member 4)
- ITGA3 (integrin subunit alpha 3)
- WASF2 (WASP family member 2)
- DIAPH2 (diaphanous related formin 2)
- IFI6 (interferon alpha inducible protein 6)
- SLC38A2 (solute carrier family 38 member 2)
- SRPK2 (SRSF protein kinase 2)
- CDK19 (cyclin dependent kinase 19)
- TM9SF3 (transmembrane 9 superfamily member 3)
- ITGB3 (integrin subunit beta 3)
- RBPJ (recombination signal binding protein for immunoglobulin kappa J region)
- TAPBP (TAP binding protein)
- PARD3 (par-3 family cell polarity regulator)
- ECPAS (Ecm29 proteasome adaptor and scaffold)
- RPL35A (ribosomal protein L35a)
- PHF21A (PHD finger protein 21A)
- RAB6A (RAB6A, member RAS oncogene family)
- NAV1 (neuron navigator 1)
- ZNFX1 (zinc finger NFX1-type containing 1)
- CEP95 (centrosomal protein 95)
- NHS (NHS actin remodeling regulator)
- RABGEF1 (RAB guanine nucleotide exchange factor 1)
- CYB5R3 (cytochrome b5 reductase 3)
- ENO2 (enolase 2)
- ARID1B (AT-rich interaction domain 1B)
- GREM1 (gremlin 1, DAN family BMP antagonist)
- CASK (calcium/calmodulin dependent serine protein kinase)
- RBCK1 (RANBP2-type and C3HC4-type zinc finger containing 1)
- SLC38A1 (solute carrier family 38 member 1)
- RNF24 (ring finger protein 24)
- WDR44 (WD repeat domain 44)
- SPRED2 (sprouty related EVH1 domain containing 2)
- SCARB1 (scavenger receptor class B member 1)
- NUCKS1 (nuclear casein kinase and cyclin dependent kinase substrate 1)
- COL7A1 (collagen type VII alpha 1 chain)
- EPHA6 (EPH receptor A6)
- RNF213 (ring finger protein 213)
- NPEPPS (aminopeptidase puromycin sensitive)
- ATP11B (ATPase phospholipid transporting 11B (putative))
- HMGA1 (high mobility group AT-hook 1)
- NRP1 (neuropilin 1)
- RBM39 (RNA binding motif protein 39)
- IL6 (interleukin 6)
- FLNB (filamin B)

Set: Bentamapimod_SNU-423
Bentamapimod perturbation in SNU-423 cell line (Tahoe Therapeutics)
